Organism: Homo sapiens
Source: CM4AI KOLF21J CRISPRi Gene Perturbation Atlas, Harmonizome

Up-regulated genes (221):
ABCA9, ACER3, ACSM1, ADAM15, ADGRE3, ADH1B, ALPK2, ANKRD33, ANKRD61, AP3B1, APOBEC4, ASS1, ASTL, BBOF1, BMP6, BMP8B, C10orf67, C16orf78, C19orf84, C1orf141, CA7, CABCOCO1, CARNS1, CCDC146, CCR10,
CD302, CD5, CDSN, CEP83, CES3, CFAP184, CHRD, CIBAR2, CIMIP5, CLEC4D, CNDP1, CORIN, COX8C, CPA4, CPHXL, CPSF4L, CPT2, CREB3L3, CRYBB3, CRYZL2P-SEC16B, CSTL1, CXorf58, CYBB, DAO, DDB2,
DGCR6, DIABLO, DNASE2B, DYNLRB2, EBLN1, EFCAB9, EFCC1, EIF4G3, ELK1, EMC8, ENPP6, EPHB3, EPPIN, ERAS, ERICH6, ERICH6B, ESPNL, EVPLL, FAM186A, FATE1, FCER2, FGF10, FGL2, GALP, GCNT3,
GJA10, GLI4, GOLGA8N, GPR37L1, GPRC5D, GPT, GRIN2D, GRIN3A, GTF2A1L, GUCY1A1, HAO2, HBD, HBM, HES3, HES7, HGSNAT, HORMAD1, HUS1B, IL17REL, IL18R1, INSL6, IRX1, JAML, KANK4, KCNJ9,
KHDC3L, KIAA1755, KLHL1, KLHL3, KLHL6, KRT86, LACTBL1, LAPTM5, LCN10, LMX1B, LONRF3, LRRC45, LRRC74B, LSMEM1, LTK, LYNX1, MAGEA6, MEIG1, MEIKIN, MEP1B, MIOX, MISP3, MMP13, MMP21, MORN5,
MPIG6B, MS4A1, MTFMT, MTSS2, MUC22, MXD4, NCKIPSD, NDUFA12, NEU4, NPAS2, NUCB1, NUTM2B, NUTM2D, OR51M1, ORM2, P2RY13, PARP14, PAX7, PCDHAC2, PCDHB13, PCDHGA9, PFN2, PHF21B, PIEZO1, PITX3,
PKLR, PODN, PPP6R1, PRM1, PRR29, PSMA8, PTPN7, RAB22A, RAB36, RAB7B, RAD51AP2, RANBP3L, RASL10A, RBM11, RHAG, RHNO1, RIPK3, RNASE9, RNF113B, RS1, RTN4RL1, SCAMP3, SERPINB2, SGSM2, SLC52A1,
SLC5A8, SMIM17, SP100, SPATA3, SPDYE2B, SPMIP10, SRL, SST, ST18, STK3, SYCP2, SYT5, TAL2, TAS1R1, TAS2R19, TAS2R5, TBX3, TCF7L1, TCN1, TCP11X2, TKTL1, TLCD3A, TLR2, TMEM184A, TMPPE,
TMPRSS11D, TMPRSS13, TNNT3, TRAF3IP3, TRIM15, TRIM50, TRPV3, UGT1A8, UPRT, VCX2, VNN2, VPREB3, VSX2, XAB2, YY2, ZBTB26, ZKSCAN3, ZNF423, ZNF621, ZNF786, ZNF804A

Silenced gene: EEF1AKMT1
